# TFAP2C KD HUMAN GSE15481 CREEDSID GENE 2964 UP

Organism: Homo sapiens
Source: ChEA3 benchmark signatures
Content: genes that go up after a single transcription factor is knocked out, knocked down or overexpressed (GEO study)

Genes (230):
ABCC1, ADAM2, ADM, ADRB1, AGR2, AGR3, AHR, AHSA1, AKR1C1, AKR1C2, AKR1C3, AKR1C4, ALDH3A1, ANO10, ANP32D, ARHGEF3, ARMCX2, ARRDC3, ASB12, ASCL1, ATP10D, ATP13A2, BEX2, BLOC1S5, BMP4,
BTN3A2, CAB39L, CALCR, CASP7, CAV1, CAV2, CCDC196, CCL2, CCN1, CD55, CDH26, CDR1, CEMIP2, CFL2, CGN, CHMP3, COL3A1, COMMD8, CPQ, CRIM1, CUX1, CXCL8, CYP1A1, CYP1B1, DDX24,
DENND10P1, DENND5A, DSG2, DUSP2, ECI1, EEF1A2, EFNB2, EGF, ELMO3, ENO2, EPHX1, ERO1A, FAM114A1, FAM217B, FGF13, FHL1, FST, FZD7, G3BP2, GALNT2, GANAB, GASK1B, GDI1, GDPD1, GEM,
GFPT1, GLA, GNPDA1, GNS, GPAT3, GPNMB, GRB14, GULP1, GYS1, H1-2, H2AC14, H2AC19, H2AC6, H2AC8, H2BC10, H2BC21, H2BC4, H2BC5, H2BC9, H2BW2, H3C10, H4C8, HCP5, HLA-A, HLA-B,
HLA-J, HMOX1, ID2, ID2B, ID3, ID4, IGF2R, IGFBP3, IGFBP4, IGFBP5, IGSF1, INHBA, INSIG1, IRS2, KCTD13, KIFAP3, KLHL15, KLHL21, LAMC1, LAMC2, LCN2, LINC01354, LPCAT1, LTBP1, MAGED1,
MALL, MAN1A1, MAP1LC3B, MAP2, MAPK6, MATN3, ME1, MXI1, NAA20, NAMPT, NCSTN, NFE2L1, NPIPB5, NR3C1, NSMCE2, OLFML3, OPN3, OSMR, PALM3, PAM, PAPSS2, PCDHGA6, PDCD4, PDZK1IP1, PFKFB3,
PGR, PIP, PLD1, PLEKHH2, PLOD2, PPARG, PPDPF, PRDX4, PTGR1, PURPL, RAB31, RAB9A, RAD23A, REEP5, RIN2, RIT1, RNF43, RRAGC, RRAGD, RTL8C, RUBCNL, SAA2, SAT1, SCCPDH, SCUBE2,
SDCBP, SDR16C5, SERPINA3, SGK1, SLC12A7, SLC19A2, SLC24A3, SLC31A2, SLC38A6, SLC44A2, SLC6A8, SLC7A11, SMAD9, SNORA71B, SPAG4, SRXN1, ST3GAL5, ST8SIA4, SYBU, SYT1, TAGLN, TET2, TFPI, THBD, TIMP2,
TLE5, TLX3, TMEM117, TMPRSS11E, TMTC2, TNFRSF21, TNFSF9, TP53INP2, TPK1, TRIM37, TUBB2A, TUFT1, UBE2E2, UGT1A10, UGT1A6, UGT1A8, UGT2B15, VAT1, VCAN, VNN3P, VPS26C, WLS, ZNF117, ZNF267, ZNF322,
ZNF516, ZNF616, ZNF680, ZNF708, ZNF91
